Organism: Homo sapiens
Source: Harmonizome dataset NIBR DRUG-seq U2OS MoA Box Gene Expression Profiles
Set type: drug perturbation
Association: gene-drug perturbation associations by differential expression of gene following drug perturbation
Measurement: gene expression by RNA-seq

Increased expression (38):
- RPL29 (ribosomal protein L29)
- PQBP1 (polyglutamine binding protein 1)
- TMEM258 (transmembrane protein 258)
- RHOG (ras homolog family member G)
- FAU (FAU ubiquitin like and ribosomal protein S30 fusion)
- UQCRFS1 (ubiquinol-cytochrome c reductase, Rieske iron-sulfur polypeptide 1)
- APRT (adenine phosphoribosyltransferase)
- RPS27 (ribosomal protein S27)
- KRT18 (keratin 18)
- GADD45GIP1 (GADD45G interacting protein 1)
- SNRPD2 (small nuclear ribonucleoprotein D2 polypeptide)
- PHPT1 (phosphohistidine phosphatase 1)
- CRYAB (crystallin alpha B)
- PSMB3 (proteasome 20S subunit beta 3)
- MCM4 (minichromosome maintenance complex component 4)
- RPL37A (ribosomal protein L37a)
- NDUFS8 (NADH:ubiquinone oxidoreductase core subunit S8)
- UBA52 (ubiquitin A-52 residue ribosomal protein fusion product 1)
- TRMT112 (tRNA methyltransferase activator subunit 11-2)
- RPL37 (ribosomal protein L37)
- LGALS1 (galectin 1)
- UBC (ubiquitin C)
- FAM174C (family with sequence similarity 174 member C)
- EXOSC10 (exosome component 10)
- MTA3 (metastasis associated 1 family member 3)
- SF3B2 (splicing factor 3b subunit 2)
- GAPDH (glyceraldehyde-3-phosphate dehydrogenase)
- ELOB (elongin B)
- PLCB3 (phospholipase C beta 3)
- RPS15 (ribosomal protein S15)
- MRPL14 (mitochondrial ribosomal protein L14)
- RNASEH2C (ribonuclease H2 subunit C)
- RPS3 (ribosomal protein S3)
- PAQR4 (progestin and adipoQ receptor family member 4)
- MICALL1 (MICAL like 1)
- RPS5 (ribosomal protein S5)
- SPATC1L (spermatogenesis and centriole associated 1 like)
- APEH (acylaminoacyl-peptide hydrolase)

Decreased expression (17):
- POTEF (POTE ankyrin domain family member F)
- KAT2A (lysine acetyltransferase 2A)
- MCM3 (minichromosome maintenance complex component 3)
- PCBP1 (poly(rC) binding protein 1)
- SS18L1 (SS18L1 subunit of BAF chromatin remodeling complex)
- RHOA (ras homolog family member A)
- SPG21 (SPG21 abhydrolase domain containing, maspardin)
- ATP6V0C (ATPase H+ transporting V0 subunit c)
- TFG (trafficking from ER to golgi regulator)
- DEPDC1B (DEP domain containing 1B)
- CLNS1A (chloride nucleotide-sensitive channel 1A)
- THAP11 (THAP domain containing 11)
- PIF1 (PIF1 5'-to-3' DNA helicase)
- HLA-C (major histocompatibility complex, class I, C)
- ZCRB1 (zinc finger CCHC-type and RNA binding motif containing 1)
- CEP70 (centrosomal protein 70)
- MRFAP1 (Morf4 family associated protein 1)

Set: AF-40-QU33_10uM
Dose=10uM, N-[4-[(4aR,8aS)-3,4,4a,5,6,7,8,8a-octahydro-2H-quinoline-1-carbonyl]phenyl]-4-fluorobenzamide, 11-beta-Hydroxysteroid Dehydrogenase Type 1 (11beta-HSD1) Inhibitors targeting HSD11B1 (Novartis, 11682374)
Link: https://pubchem.ncbi.nlm.nih.gov/compound/11682374
